Nitrobenzene
Homo sapiens, Enrichr library LINCS L1000 Chem Pert Consensus Sigs

Set type: genes differentially expressed after treatment with a drug or compound
Resource: https://maayanlab.cloud/sigcom-lincs/#/Download

Up-regulated or higher (245):
A2M, ABR, AIM2, ALDH5A1, ALDH6A1, AMDHD2, APLP2, ARPP21, ATP6V1D, AUTS2, BCL11A, BHLHE41, BSPRY, CAST, CCL18, CD27, CD34, CD40, CD59, CD81, CDCA3, CDKN1B, CEACAM5, CEACAM6, CEP55,
CHEK1, CHI3L1, CKB, CLDN3, CLDN7, CLDND1, CLEC11A, CLIC2, COBL, COL2A1, COL4A2, COL9A3, CRABP1, CRIP1, CSF2RB, CTSV, CX3CL1, CXCL13, CXCR5, CYB5R2, CYBA, CYP24A1, DAD1, DEFB4A, DHRS1,
DIPK1A, DLG5, DLST, DMD, DMTF1, DNAJA3, DRC9, E2F2, ECPAS, EDIL3, EFHD1, EFNB2, EIF1AX, ELF5, ENO1, ENPP2, EPCAM, EPHB2, EPHB3, ERBB2, ERGIC2, FKBP11, FMO2, FOXG1, GABARAPL2,
GABRP, GFOD1, GJA1, GOLT1B, GPR37, GPX1, GRAMD1C, GSN, GSTP1, HACD2, HAGH, HEATR1, HEY2, HMGB3, HS3ST3A1, HSP90B1, ID3, IDS, IGFBP2, IL17RB, ITPKB, JADE2, KCTD12, KDM3A, KLK10,
KLK5, KLK6, KLK7, KRT14, KRT5, KRT6B, KRT7, KRT8, LDHB, LDOC1, LEFTY1, LGALS3, LMO3, LSM5, LTB, LTBP3, LY75, LYN, MAMLD1, MAP7, MAPK13, MATN2, MEF2C, MET, MKI67,
MMP12, MMP9, MRPS16, MS4A1, MSLN, MSMO1, MSX1, MT1E, MUC16, MUC5B, MYBL1, NAV2, NDFIP1, NEBL, NKX2-1, NOTCH1, NOTCH3, NOX1, NPDC1, NR1H3, NRGN, NTRK2, OAZ1, OCA2, P4HTM,
PAPSS2, PARM1, PAX5, PBK, PCDH9, PDAP1, PDE4B, PEBP1, PEG10, PELI1, PF4, PGAM1, PGGHG, PIK3C2B, PLEK, PLEKHB1, PLEKHJ1, PLPP2, PLXNA1, PON2, POU2AF1, PPARG, PPBP, PPIF, PPP1R16B,
PRDX1, PRR15L, PSAP, PTGDS, PTX3, PUF60, RAB25, RABAC1, RASA4, RASGRP3, RASSF4, RELB, RFTN1, RNH1, RPL39L, RUBCNL, S100A6, SCD, SCNN1A, SCRIB, SERPINA1, SERPINA5, SERPINB9, SFRP1, SFTPA2,
SFTPB, SGCE, SH3YL1, SIGLEC15, SIRT3, SLC12A2, SLC1A1, SLC39A4, SLC39A8, SLC6A14, SMC1A, SMCO4, SORBS2, SORBS3, SOSTDC1, SPIB, SPINK4, SPINT2, SRSF5, ST14, SYBU, SYNGR2, TG, TMBIM6, TMEM259,
TMT1A, TNS3, TOX, TREM1, TRIM29, TTC17, TYMP, U2AF1, UBE2E3, UBE2S, UCHL1, USP11, VAMP1, VDR, WDTC1, WFDC2, WNK1, XPO7, ZBTB38, ZDHHC6

Down-regulated or lower (245):
ABCA8, ABCC5, ACKR3, ACSM3, ACTC1, ADH1B, ADM, ADO, ADRB2, ADSL, AEBP1, AGTPBP1, AKAP12, AKR1C2, AKR1C3, ALDH1A3, ANKRD49, ANPEP, ANXA4, AOX1, APBB2, APOC1, ARG2, ATF3, AXL,
BCL2, BNC2, BTBD3, C2CD2, CASP10, CASP2, CASP4, CASP8, CCL20, CCN5, CD55, CD69, CD96, CDH6, CEACAM8, CEMIP, CFH, CIAO3, CITED2, CLEC2B, CLGN, CP, CPA3, CREB1, CRISP3,
CRK, CSGALNACT1, CST7, CSTA, CTNND1, CYP1B1, DCLK1, DCN, DEFA4, DEFB1, DEGS1, DUSP5, DUSP6, DYNLT1, ECM2, EEF1A2, EEF1E1, EGR2, EIF1, EIF1AY, EIF5A, EMP3, EVI2A, F2RL1, FABP6,
FBLN1, FBXL5, FCER1A, FEZ1, FHL1, FYB1, GATM, GBP2, GPNMB, GPR137B, GPX3, GSTM3, GTF2B, GZMA, HBB, HDAC9, HK2, HMG20B, HOXB2, HOXC10, HOXC6, HPGDS, HSPB8, ID2, IDH3B,
IER3, IFI44, IFI6, IGFBP1, IGFBP6, IGLL1, IKZF1, INHBA, INPP4B, ISG15, ITGA4, ITGAE, JARID2, JPT1, KANK2, KCNJ16, KDM5D, KIF5C, KLRB1, KRT19, KYNU, LAMA2, LAMA4, LAPTM4B, LBP,
LGALS3BP, LIF, LPAR6, LRRC17, LTF, LY96, LYZ, MAGEA3, MAGEA6, MFAP5, MGAM, MGLL, MMP8, MPO, MRPL58, MS4A4A, MSMB, NELL2, NHERF1, NNMT, NOP56, NOX4, NPTX2, NR1H4, NR2F1,
NRCAM, NREP, NRN1, NTS, NUP85, NUSAP1, OLFM1, ORM1, OSR2, PAK1IP1, PARP8, PCNA, PDLIM3, PEX11A, PFKP, PHACTR2, PID1, PIGB, PLA2G2A, PLAC8, PLIN2, PLN, PLXNC1, POLR1D, PPP2R3C,
PRAME, PRKACB, PTGER4, PVALB, RBM3, RCAN2, RGS10, RHOB, RNASE2, RNF144A, ROBO1, RPF1, RPS4Y1, RTN1, S100A4, S100A7, S100A8, S100A9, SEPHS2, SERPINB2, SH2B3, SH3BP4, SHOX2, SLC19A2, SLC25A14,
SLC38A2, SLC3A1, SNAI2, SNRPB2, SNX10, SNX7, SOX11, SPOCK1, SSBP2, STAP2, STAR, STON1, SUB1, SUPV3L1, SV2B, TENM1, THBS1, THBS2, THSD7A, TIMM9, TIPARP, TMEM158, TMSB15A, TMX4, TNFRSF21,
TPSAB1, TPSB2, TRIB2, TRIB3, TRIM36, TSPAN8, TUFT1, TXNDC9, USP3, VAT1, VLDLR, VNN1, WTAP, WWTR1, ZEB1, ZFPM2, ZIC1, ZMAT3, ZNF217, ZNF586
